Organism: Homo sapiens
Source: Enrichr library LINCS L1000 Chem Pert Consensus Sigs
Set type: genes differentially expressed after treatment with a drug or compound
Resource: https://maayanlab.cloud/sigcom-lincs/#/Download

Up-regulated or higher (247):
NOP16, MRPL12, MYOF, SERPINB2, PTGER3, MSH6, SLC39A6, NAV2, KRT14, ZEB1, FABP5, CADM1, UCK2, PASK, SRPX, MTHFD1, TBX3, SYBU, SUCLA2, ASPH, SERPINB4, STC2, FAM13A, USP7, MSX1,
DLD, HSPB8, STC1, RPIA, SERPINB3, MYB, PRKDC, CBX1, GOLM1, PDZRN3, ENO2, PFDN2, UBE3C, AKR1B1, DSG3, PGD, PLAC8, POLR3G, SPINK5, NTRK2, RHCG, MRPS2, DUSP7, ANK2, NUCLEOLIN,
CALML3, HNRNPAB, GAS1, RPS5, TPM2, EDNRB, PGAM1, ABCE1, LHFPL6, GRIA2, LUM, CD320, PRAME, SRM, DTL, HSPH1, MYC, TRIM16, TNS1, CNN3, GRP, FOSL1, KRT17, EGR3, SET,
CSTA, NID1, TSLIG3A, PLS3, PUS7, PI3, LAMP5, MAP3K4, ME2, BAG2, S100A7, GPM6B, LOXL2, SPART, RCN1, COL15A1, SELL, ELMO1, CXCL12, FTO, DCLK1, TIAM1, KRT6A, FMO1, CAPRIN1,
ENTPD3, KANK1, JAG2, ESR1, CCP110, STOML2, MRPL17, PSCA, PLXNC1, PHF2, PIEZO2, KRT5, PRMT5, RRS1, PRKAR2B, SUPT16H, ID3, DCN, DNAJA1, IVNS1ABP, PIP, EREG, HOXB2, ELP1, WDR12,
DCTD, DKC1, RBBP8, NOLC1, LRIG1, ID1, FARSA, HOMER2, IFRD2, FBLN1, S100A2, FHOD3, SEPHS1, XBP1, LTF, RFC3, NETO2, WDR3, ADM, SRSF1, TNC, TCERG1, SPRR1A, GRPEL1, FRY,
BCL2, IPO5, GEM, PDGFRL, SPRR3, GPER1, CA12, PALMD, PUM3, FABP4, CTPS1, CLNS1A, XPO7, RAPGEF2, SORBS1, SLC7A1, TIPARP, SDC1, KRT13, FSTL1, SLC39A14, SACS, NRN1, DDX3X, ENPP2,
RGS5, PPIF, AKR1B10, LAMC1, GCLM, IPO7, IMPDH2, TJP2, CA2, CCNE2, PIP4K2B, SPARC, C1QBP, IDH3A, EHBP1, RSAD1, CD93, POLA1, NME1, KRT15, AFF1, GJA1, TBC1D4, TSR1, AKAP11,
RALB, GNL3, TRIP6, TFDP1, DST, DMD, RRM1, NSMAF, TCN1, HSPA8, MTCL1, KRT6B, RCAN1, BICD2, AOC3, NR3C1, HLTF, HSP90AA1, CDK4, DDX21, CAV1, CD200, SFRP1, QDPR, NNT,
PRDX3, BEX1, ATP6V1D, CDCA4, TXN, THBD, OLFML3, PNN, AHSA1, HEY1, JCHAIN, BAZ1A, CDK2, ACADM, CXCL14, PFN2, AP1S2, CDC25A, TP63, ALDH18A1, SPRR1B, TRIM22

Down-regulated or lower (238):
IL17RB, PTPRO, C3AR1, ATP5MG, GUSB, OLFM4, IFIT2, CLDN4, TIMP1, C1QB, PTP4A2, HERPUD1, AQP9, CASP10, SDC4, TGM2, PPP2R2B, ATP2B1, SORBS3, MXRA7, GPR37, IGFBP1, TFPI, APOE, RNF103,
GNAS, SLCO1B3, TNFRSF11B, MYRF, TXNIP, APOA1, CLCA1, SLC12A2, TNNC2, GOLT1B, ODAM, TUBA1A, BCHE, ITIH1, HSD17B6, EPHB2, MAP3K7CL, RRAS, SLC2A10, CHN2, TMEM134, CPVL, GATA6, CDC42, CFB,
NYNRIN, PAPSS2, LDB3, CST3, ATF3, CTSW, TMSB15A, ASGR1, NKG7, MT1G, CLDN3, CD163, MMP7, MX1, PLXNB2, CDKN1A, CDK2AP2, UGT2B28, IRS2, CHAC1, KRAS, ANXA4, CEACAM5, CCL5, ASL,
ATP5F1E, ISG15, MT1HL1, NT5E, SPSB3, IFI6, RNASE1, RASGRP1, PPDPF, CD52, MAMLD1, IFI44, IRF9, RUBCNL, VAMP3, DDAH2, ADGRE5, ST6GALNAC2, GANAB, APOC1, RHOB, CHI3L1, SIDT2, ANXA2, TNFSF10,
MT2A, KLRK1, IGFBP2, SERF2, KRT19, CYP3A4, POSTN, CCDC88A, MT1H, RBP1, CD99, TBXA2R, UGT2B4, TSC22D1, BRINP3, TREM2, EMP3, ABCB1, GUK1, JUP, CMTM6, VPS28, HBD, CEACAM6, ASAP2,
CDK6, CCL20, DHRS3, CYBA, HSD17B11, KLRB1, TYROBP, SPON2, ANG, EPCAM, TMX4, LCN2, SERPIND1, KCNJ16, APOC2, RAMP1, TSC22D3, YPEL1, PDIA3, HP, TSPAN13, NCOA3, NMU, HERC6, C5AR1,
SUSD5, PRF1, DYNLRB1, LGALS3, IL1R1, PYROXD1, E2F2, IFI44L, PLA2G2A, PHF20, SCAND1, RRBP1, PLP2, CAPN2, GNMT, LYN, LYPD1, HPCAL1, HOPX, MAP1LC3B, AHSG, STK38L, ELOB, CD9, MT1F,
CAST, MUC2, REG1B, RARRES1, CRP, CD63, GSTZ1, S100P, ALDH1A2, SH3BGRL3, TMT1A, CYP27A1, CPS1, RAB13, FOXO3, CAMP, CP, S100A10, LGALS4, LGALS1, FAM171A1, DKK1, TULP3, RGS2, CDH17,
JUND, SPINK4, NKX2-2, KRT18, GZMA, PLSCR1, KLF9, PLA2G7, PRKACB, FAM8A1, YIPF3, SGK1, MT1E, TNNT1, FABP1, SPINK2, TSPAN8, WT1, IFITM1, MT1M, SCRG1, MSLN, FAM114A1, PON3, ACP2,
ABCC3, KLHL24, DDIT3, ADGRG2, EFNA1, NFATC3, GNLY, FPR1, HIRA, SCARB2, IFIT1, PROM1, ADGRE2

Gene set: ML-281
